AA-87-EI21_0.1uM
Homo sapiens, Harmonizome dataset NIBR DRUG-seq U2OS MoA Box Gene Expression Profiles

Dose=0.1uM, Levetiracetam, Synaptic vesicle glycoprotein 2A modulator targeting CACNA1B, SV2A (Novartis, 5284583)

Link: https://pubchem.ncbi.nlm.nih.gov/compound/5284583
Set type: drug perturbation
Association: gene-drug perturbation associations by differential expression of gene following drug perturbation
Measurement: gene expression by RNA-seq

Increased expression (136):
MYL6 RPLP1 RPL37A RPL18A NDUFA11 RPS11 COX8A CDC20 RPS15 DNAJC8 PTMA NDUFB10 LGALS3BP RPL18 DDTL EIF5AL1 RPLP0 ATOX1 TNNT1 SSNA1 FAU BCAR1 S100A2 MVP COX6B1
RPL28 IMPDH2 MYL2 S100A6 THOC6 SNRPA RHOG TAGLN PPP4C NDUFA9 BOP1 ACTN4 HSPB1 KRT17 RPLP2 LSM7 PSMB3 MLF2 PRAF2 GAPDH GSTP1 IFITM3 PMEL RPS5 TNRC18
WDR46 DNLZ UBC SNU13 BUD31 SNRPD2 SNRPB RPS9 ROMO1 PRPF31 TAGLN2 TUBB NDUFS7 RAB8A POLR2E PPP1CA SCO2 NDUFA13 RPL15 FAM50A MFAP2 TRAF7 PPWD1 HSD17B10 CCT7
UNC13D PDLIM1 CD151 HDGFL2 TNNI3 KRT81 ZNRD2 NT5C3B MICOS13 TMEM205 TGFB1I1 CRABP2 IKBKG DYNLRB1 HMGA1 KRT18 CPA4 MRPS21 ABHD14B MOGS FANCD2 EHD4 GPC1 VPS28 MED28
SLC2A6 TMEM160 YDJC NTHL1 NOC4L C1orf198 MFSD2B C12orf42 KEAP1 SCYL1 PAFAH1B3 SSR4 TIMM17B NRM IPO4 SF3B6 CSK DAD1 ZDHHC8 LPCAT4 TRPV3 SREBF1 LMNA TMEM109 PHPT1
CAPNS1 RABAC1 GALE CRYAB LAMTOR1 SCAND1 SAFB2 AGTRAP UBE2C CDC34 KRT75

Decreased expression (399):
HNRNPAB, DHRS2, ACTG1, LRRC42, STX3, STMN1, STOM, S100A10, RPL4, LAPTM4B, SMIM10L1, LAMTOR5, CLPTM1L, ARHGAP17, STIL, XPO1, SLC71A2, RPL37, COX7A2, DUSP14, TOR3A, FHL2, CDK4, RPL11, RPS12,
YWHAG, FAM107B, ATP5PF, TRIR, DDX5, PGK1, GXYLT1, RUSC1, MTCH1, CDC42, PRKRA, KTN1, MRM2, TMEM185B, DDX18, AFDN, RPS17, TAF7, DYNLL1, RPL12, RPS8, USP9X, MRGBP, RPS4X, PSMB5,
SRP14, NME1-NME2, ARF4, COA4, EGFLAM, NECAP2, TMA7, ANAPC11, TOR1B, ID1, MED14, SEC13, TOMM20, TPT1, SMAP1, PABPC4, NPR2, OXSR1, EIF3L, PCLAF, HNRNPD, NRAS, SART3, ETFA, ATP5MG,
KIAA0232, TUBB6, CEP76, UQCRH, C1orf122, TRIAP1, EXOSC3, TMEM248, ZNF395, NTAN1, RANGRF, ENOPH1, TFDP1, ERO1A, IL31RA, MAU2, BOD1, EIF2S1, SRSF3, PARK7, MYO9B, RNF7, RPL17-C18orf32, MKRN2, SUMO2,
TPM1, MPZL1, RAB11FIP1, PDCD6IP, RPL3, ITGB1, TSPAN3, PDS5A, PRKDC, ARPP19, SEC14L1, RAD17, EBNA1BP2, SLBP, NDN, GLRX5, KRT10, XRCC5, KRIT1, HLA-B, STX1A, UBE2V2, ORAI2, DNMT1, RANBP9,
SELENOS, ATP6V1G1, MTCH2, TARDBP, TMEM106C, PSMB1, TPGS2, PARD6G, MAP3K4, METTL9, TAX1BP1, SNRPC, JMJD7-PLA2G4B, SFPQ, CFAP20, E2F4, MGST3, ANKHD1-EIF4EBP3, TMEM14B, PSMG2, PFN2, PPIA, MAPRE1, PSMD11, METTL5,
EMC8, CHCHD2, RPL32, RPL27A, LDHA, DCAF4, BHLHE40, CALM2, WDR20, SRSF9, PRAME, TMSB15B, ZMAT2, MRTO4, MED9, ZFHX3, STK38, SPATS2L, RXYLT1, BROX, SAMD8, BLMH, PLPBP, PKM, ESYT2,
GATAD1, C1orf174, CDC6, TMEM242, DNAJC5, RPSA, BLOC1S1, COX5A, LPGAT1, BRK1, C11orf71, RELL1, FEN1, JPT1, MCFD2, RBFA, METTL23, HNRNPA2B1, PBDC1, PRDX3, ASIC1, STK16, NCAPD2, SH3GLB1, DGUOK,
SIVA1, RPL6, PPP2R5C, SFT2D1, PPP1R11, ATAT1, ACAA1, SACS, UQCRQ, YRDC, SUMO4, OSBPL10, FBRSL1, VOPP1, SWI5, TRIM37, ARRB1, LAMTOR2, VIM, TAF13, REPS1, ISOC2, TMEM9B, PROCR, SPTY2D1,
COX14, CENPF, PPIL1, MTHFD2, STAU2, PPP4R1, CSTF1, MAGEA4, TCAIM, NDUFAF8, EFNA3, PFAS, CNIH1, TRA2B, RPL21, TMEM98, CCNQ, YBX3, RAI14, SLAIN2, DYNLT1, NUDT18, JTB, SSB, EEF1D,
METTL2A, NUP54, HAT1, GPN1, PDGFA, REEP5, TOMM7, FECH, ARG2, FAM168B, JPT2, TGFBRAP1, RNF38, KDELR3, GNPDA1, COBL, NIN, ANAPC1, PINK1, KCMF1, HACD3, RPL23A, MAGEF1, SAP18, RBBP8,
NRBF2, SPECC1L, SERF2, RHNO1, CCNDBP1, VPS72, THYN1, SND1, EMC6, NSMCE4A, PFKM, SLC25A33, RPL36, SRSF7, DNAJA1, TERF2, PRDM2, HEMK1, COPRS, GRPEL2, PPP6C, SLC39A9, GTSE1, CDK2AP1, APTX,
THRAP3, PILRA, BUB3, OCIAD2, GHITM, GLI3, POLR1A, AHCY, NCOA5, ARL6IP1, WDR5, SNAPC1, ATP5F1C, AKIRIN2, URB1, MOCS2, BTBD10, POP7, CETN2, HOXC6, RAB4B, MIS18A, PTPMT1, DUT, TMEM123,
TLN1, TBL2, MT2A, EIF3F, SSH1, BEX2, SS18L2, ZMIZ1, GRB10, MIDN, PRELID2, RBM3, CLIP1, PSMD8, PRXL2C, PTGR1, NDUFS6, COMMD6, SDF2, ARFGEF2, GTF2A2, DHX9, CKAP5, NTPCR, ITGB3BP,
TXNL4A, TUBA1B, HSPA1A, PDLIM7, COMMD7, STAG2, TMEM126A, UBE2E3, TLCD4, RAN, LARP6, SMAD2, ITSN1, ZNF644, ATP6V0C, EEF1A1, ATP6V1H, DHDH, RINT1, ADNP2, SEC23B, KIAA1671, SETD2, AK8, MRPL34,
SEC11C, RPS20, TRA2A, ELP6, MPPE1, ERGIC2, PPP1R14C, RAB5IF, GDF15, MRPL57, SAV1, UGGT1, ARHGAP11A, BMS1, MSMO1, SPPL2A, YWHAE, CCDC142, DNAJB6, CMTM3, SEPHS2, CLCC1, OSBP2, CCT2
